CPC006 PC3 6H-ku 0060648 trihydrochloride-10.0
Homo sapiens, Enrichr library LINCS L1000 Chem Pert

Set type: genes differentially expressed after treatment with a drug or compound
Resource: https://clue.io/

Up-regulated or higher (171):
NOX4, ATAD2, IFI44L, ITPR3, ZNHIT2, KIR3DL1, ABCC1, FAIM, ABR, CPA2, CCND2, AK2, PTN, ITGAV, EI24, ACO2, GNG5, CENPN, HDAC6, RAP1GDS1, OPRM1, LAP3, CDH17, ZNHIT3, CAV2,
FAM182B, DCAF11, CALU, GTF2H3, CASQ1, ATP6V0A1, CNOT8, IL16, SKIC2, ITPR1, COL1A1, SHTN1, SPICE1, PGGT1B, WASHC3, NRSN2, PKP3, ZXDC, AKAP13, CAPN9, ADRA1A, CD84, ATOSB, ITIH3, PATJ,
CCND1, BMERB1, TAX1BP1, TMEM177, TFPI, ICAM2, SYNRG, CFAP298, CCR1, MSX1, CCKBR, IGHMBP2, APOE, ENPP1, ZNF79, SFRP1, PNP, DPT, DAPK1, C11orf71, DYRK2, TGM2, TAOK2, NEUROG3, GET3,
LOXL2, KIF15, NPHP4, MLEC, ETV2, ESM1, SIGLEC8, CD4, TCP11L1, DNMT1, CDKN2A, PAGR1, HSPG2, APBB2, SLC26A1, NPHS2, ODR4, THRA, SORBS3, ATP5F1D, NRTN, TMEM230, HUS1, CTSS, ZNF787,
ASIP, REEP5, CDKL3, ASCL1, CCDC59, PDGFRA, PPM1G, C1QA, AP2S1, ZWILCH, HIGD2A, GUSB, PLPBP, DYNC1LI2, BMP2, VAPB, RAD50, LOC100508797, CARMIL1, APMAP, FAM174C, ITGB1BP1, MICOS10P1, HLA-DRA, CAPN10,
KCND3, PRPH, LEPR, WSB1, BTD, ABI2, PRCP, NEU2, C2CD2L, IFT122, TAF1A, WASHC4, PTMA, H3C3, NOTCH1, IL22RA1, ARHGAP6, OGFRL1, HIGD1B, ZNF783, LAMB4, TBC1D9B, ZWINT, AP1S1, NPHS1,
ABI3BP, OGT, UBE2C, CNOT3, ZNHIT6, TNK2, BCL7C, NCAPD2, PRDM16, VWA7, EPOR, CTSZ, ITCH, ARSD, RSU1, FOSL2, LILRB3, CDC14B, ZXDB, C1QB, CA4

Down-regulated or lower (123):
- ABHD2 (abhydrolase domain containing 2, acylglycerol lipase)
- ACHE (acetylcholinesterase (Yt blood group))
- ACTL7A (actin like 7A)
- ACTR2 (actin related protein 2)
- ADCY2 (adenylate cyclase 2)
- ALDH3B1 (aldehyde dehydrogenase 3 family member B1)
- ALDOB (aldolase, fructose-bisphosphate B)
- ALMS1 (ALMS1 centrosome and basal body associated protein)
- AMMECR1 (AMMECR nuclear protein 1)
- ANKHD1 (ankyrin repeat and KH domain containing 1)
- ANXA11 (annexin A11)
- AP1M2 (adaptor related protein complex 1 subunit mu 2)
- AQP1 (aquaporin 1 (Colton blood group))
- ARHGAP25 (Rho GTPase activating protein 25)
- ARHGAP35 (Rho GTPase activating protein 35)
- ASMT (acetylserotonin O-methyltransferase)
- ATF1 (activating transcription factor 1)
- ATP2A3 (ATPase sarcoplasmic/endoplasmic reticulum Ca2+ transporting 3)
- ATP6V1D (ATPase H+ transporting V1 subunit D)
- ATXN7L1 (ataxin 7 like 1)
- AURKA (aurora kinase A)
- B4GALT1 (beta-1,4-galactosyltransferase 1)
- BABAM2 (BRISC and BRCA1 A complex member 2)
- BFAR (bifunctional apoptosis regulator)
- BGN (biglycan)
- BMP7 (bone morphogenetic protein 7)
- C2 (complement C2)
- C2CD2 (C2 calcium dependent domain containing 2)
- CADM4 (cell adhesion molecule 4)
- CALML5 (calmodulin like 5)
- CASP3 (caspase 3)
- CBX8 (chromobox 8)
- CCDC121 (coiled-coil domain containing 121)
- CCDC88A (coiled-coil and HOOK domain protein 88A)
- CDK5RAP3 (CDK5 regulatory subunit associated protein 3)
- CDK6 (cyclin dependent kinase 6)
- CDKN1C (cyclin dependent kinase inhibitor 1C)
- CENPM (centromere protein M)
- CHI3L1 (chitinase 3 like 1)
- CISD1 (CDGSH iron sulfur domain 1)
- CLDN18 (claudin 18)
- CLDN7 (claudin 7)
- CLINT1 (clathrin interactor 1)
- CNIH1 (cornichon family member 1)
- CNN3 (calponin 3)
- COPB2 (coat protein complex I subunit beta 2)
- CREB1 (cAMP responsive element binding protein 1)
- CROCC (ciliary rootlet coiled-coil, rootletin)
- DAXX (death domain associated protein)
- DDIT4 (DNA damage inducible transcript 4)
- DDX19A (DEAD-box helicase 19A)
- DHRS2 (dehydrogenase/reductase 2)
- DMAC2L (distal membrane arm assembly component 2 like)
- DMP1 (dentin matrix acidic phosphoprotein 1)
- DNAJC4 (DnaJ heat shock protein family (Hsp40) member C4)
- DPP6 (dipeptidyl peptidase like 6)
- DRAM1 (DNA damage regulated autophagy modulator 1)
- DTX3 (deltex E3 ubiquitin ligase 3)
- EED (embryonic ectoderm development)
- EHD1 (EH domain containing 1)
- EIF2B1 (eukaryotic translation initiation factor 2B subunit alpha)
- EMC7 (ER membrane protein complex subunit 7)
- EPB41L2 (erythrocyte membrane protein band 4.1 like 2)
- ESRRG (estrogen related receptor gamma)
- FAM120A (family with sequence similarity 120 member A)
- FCMR (Fc mu receptor)
- FGA (fibrinogen alpha chain)
- FGFR2 (fibroblast growth factor receptor 2)
- FHL2 (four and a half LIM domains 2)
- FKBP4 (FKBP prolyl isomerase 4)
- G3BP1 (G3BP stress granule assembly factor 1)
- GABRE (gamma-aminobutyric acid type A receptor subunit epsilon)
- GALNT1 (polypeptide N-acetylgalactosaminyltransferase 1)
- GAPDH (glyceraldehyde-3-phosphate dehydrogenase)
- GAR1 (GAR1 ribonucleoprotein)
- GBP1 (guanylate binding protein 1)
- GNAT3 (G protein subunit alpha transducin 3)
- GPR161 (G protein-coupled receptor 161)
- GRAMD1C (GRAM domain containing 1C)
- GTF2H4 (general transcription factor IIH subunit 4)
- GTF3C2 (general transcription factor IIIC subunit 2)
- HIF1AN (hypoxia inducible factor 1 subunit alpha inhibitor)
- HLA-DMA (major histocompatibility complex, class II, DM alpha)
- HNRNPH3 (heterogeneous nuclear ribonucleoprotein H3)
- HROB (homologous recombination factor with OB-fold)
- HSF1 (heat shock transcription factor 1)
- HTR3A (5-hydroxytryptamine receptor 3A)
- IARS2 (isoleucyl-tRNA synthetase 2, mitochondrial)
- KLHL21 (kelch like family member 21)
- LINC00574 (long independently transcribed non-coding RNA 574)
- LINC00652 (long independently transcribed non-coding RNA 652)
- LPGAT1 (lysophosphatidylglycerol acyltransferase 1)
- MELK (maternal embryonic leucine zipper kinase)
- MRPL19 (mitochondrial ribosomal protein L19)
- NHLRC2 (NHL repeat containing 2)
- NMT1 (N-myristoyltransferase 1)
- NOS3 (nitric oxide synthase 3)
- NPRL2 (NPR2 like, GATOR1 complex subunit)
- NRAS (NRAS proto-oncogene, GTPase)
- NUSAP1 (nucleolar and spindle associated protein 1)
- OARD1 (O-acyl-ADP-ribose deacylase 1)
- PARP2 (poly(ADP-ribose) polymerase 2)
- PCM1 (pericentriolar material 1)
- PHKB (phosphorylase kinase regulatory subunit beta)
- PLA2G15 (phospholipase A2 group XV)
- PRB1 (proline rich protein BstNI subfamily 1)
- PRDM14 (PR/SET domain 14)
- PRDX6 (peroxiredoxin 6)
- PRR15L (proline rich 15 like)
- PSG6 (pregnancy specific beta-1-glycoprotein 6)
- PTPRK (protein tyrosine phosphatase receptor type K)
- PUM2 (pumilio RNA binding family member 2)
- RAB3GAP1 (RAB3 GTPase activating protein catalytic subunit 1)
- RFX5 (regulatory factor X5)
- RPN1 (ribophorin I)
- SERPINE1 (serpin family E member 1)
- SESN1 (sestrin 1)
- SIKE1 (suppressor of IKBKE 1)
- SSTR3 (somatostatin receptor 3)
- STAT5B (signal transducer and activator of transcription 5B)
- STK25 (serine/threonine kinase 25)
- TIMM9 (translocase of inner mitochondrial membrane 9)
- TMEM267 (transmembrane protein 267)
